Organism: Homo sapiens
Source: Harmonizome dataset LINCS L1000 CMAP Chemical Perturbation Consensus Signatures
Set type: small molecule perturbation
Association: gene-small molecule associations by differential expression of gene following small molecule perturbation
Measurement: gene expression by L1000 assay

Increased expression (2):
- NFKBIB (NFKB inhibitor beta)
- VSNL1 (visinin like 1)

Decreased expression (1):
HSPD1

Gene set: BG-1018
